# GSE162276_4_v_0_pparg_mouse

Organism: Mus musculus (genes given as human orthologs)
Source: Harmonizome dataset RummaGEO Gene Perturbation Signatures
Set type: gene perturbation
Association: gene-gene perturbation associations by differential expression of genes across RNA-seq samples from NCBI GEO
Measurement: gene expression by RNA-seq

lf c control mouse disease healthy diet low fat id pg liver vs hf ko hepatocyte specfic ppargamma hepatocytes nash disease non alcoholic steatohepatitis diet high fat id pg liver (RummaGEO, )

Increased expression (634):
COL8A1, STING1, CORO1A, MMP2, MARVELD3, SEMA5A, CHST12, ITGA6, PCOLCE, OLFML2A, KCNK1, ECSCR, H3C1, PKHD1, TSPO2, HTRA1, TBX1, VARS1, LPL, FOXJ1, PLP2, ARHGEF17, SIRPA, COL6A1, LCP2,
VCPKMT, EMP1, ITGA3, CYP1B1, SOX9, CLDN7, GABRP, TRPM4, CCND2, ATF3, COL4A5, UNC13D, SYT7, RUNX3, VTCN1, PTPRC, SPTAN1, MDK, PALM, HAUS8, GRHL2, PSMD8, SPARCL1, ADAMTSL2, SLC44A4,
OTULINL, CARD9, ANXA13, HUNK, MUC1, CD74, SCG2, MYOF, ACE, PDLIM1, GUCA2B, NEBL, HELLS, ADCY7, KRT18, LRRC55, ANGPT1, TRIM47, GPR83, DDX41, MYO1F, JAG1, CLCF1, SPRY2, RGS11,
SCCPDH, INPP5J, PBXIP1, SLCO3A1, CPXM1, CA2, ARHGAP27, VASP, GPX3, USP43, CYGB, PPARD, EZR, PLS1, TMEM45A, ITGBL1, CCL22, PTP4A3, TTC9, FOLH1, EML1, CD9, PNMA8B, PPP2R2C, PROM1,
DCN, FREM1, EMP3, SLC13A3, TIMP1, SOX4, ARHGEF10, TM4SF19, RARB, CD2AP, GLIS2, BCAM, TMSB4X, TRIM46, CYRIB, CFAP44, FAM3D, TGFB2, RAD51AP1, EFEMP1, RET, RAB7B, PDGFRA, SULF1, CACNB3,
ISLR, TMEM74B, PLET1, KIFC3, MVP, ZBTB46, ST14, HKDC1, GRB10, SPOCK3, NUMBL, LUM, PLXDC2, PAK3, HP, BRINP3, SEMA4D, IFNLR1, PLEKHA2, DPYSL4, TBC1D9, STC1, DYNC2LI1, SFXN3, ORAI2,
PTK7, COL1A1, SACK1A, GNGT2, PMEPA1, S100A11, SPRY1, TAGLN2, PITPNM3, B4GALT6, PTCH2, FSTL3, RHOJ, IFT122, MAP1S, CCR2, GARS1, RELB, SAMD10, GSN, TRIM71, EMP2, LSP1, EPB41L4A, JPT1,
TUFT1, GPAT2, DDR1, PLAU, DNMT1, MAP3K1, PDGFC, ADAM15, TGFBI, MCL1, GNAI2, TMEM176A, EHD2, CAPSL, KRT8, ADAMTS16, FBLIM1, ANKRD44, LAMA5, ENKUR, KIF2C, TMEM130, LAMTOR2, LAMB1, RHPN1,
C6orf141, MYL12B, CCDC3, ADAMTS5, MICALL2, PHLDA3, PRKCD, CCDC88C, PPFIA4, HR, CBX6, LOX, HNF1B, CLIP2, AMZ1, SYT5, FXYD5, GPM6A, EHF, TMEM132A, SLC2A10, PTPRS, GLIPR2, DNM1, SYTL2,
NGF, ROBO2, NFKBIE, ARPC1B, AEBP1, SMTN, CCDC120, FBN1, ANXA2, SPON1, S1PR2, PYGO1, KIAA1755, PLD3, CYBA, EPS8L3, BTG3, MGP, CTSK, SERPINH1, PLAT, THOC6, GALNT3, KIAA1217, EFEMP2,
FAR1, SLIT2, TPM4, MIER2, SLAMF9, NCK2, CX3CR1, WTIP, PROM2, PDGFRB, CDC25B, HLA-DQA1, IQGAP3, SLC5A1, ILDR1, PPP1R18, KRT7, ITIH5, MTSS2, SPP1, DTX3, UNC5A, FSD1L, SMOC2, ARRDC1,
ACTB, BRD8, BICDL2, SCUBE3, VIM, LBH, RALGDS, F2RL1, TNIP1, RASAL1, STK10, TIGIT, TWF2, KCTD17, POF1B, COL1A2, MARCKSL1, ELAPOR1, TMEM176B, NDC80, ESRP1, TNFAIP8, ANXA3, CLDN11, RAB27B,
CX3CL1, EIF4E3, CIITA, MTCL1, ACOT9, IKBIP, TMC5, TPD52, PLEKHO1, TNFSF9, MEOX1, ERLN, CXCL16, FLNC, LIX1L, BUB1B, IFNGR1, GABRB3, SELPLG, ANXA5, ADAMTS2, PLEKHG2, MARK2, CEP192, CLMP,
LHFPL1, PPIC, PLD1, HDAC7, P3H3, DCDC2, IL1RN, APP, PKMYT1, FSTL1, ARHGAP22, FILIP1L, COL5A2, VASH2, TMSB10, OSGIN2, SLC1A4, ARL6IP5, EVC, LOXL3, S100A6, SCARA3, CCDC88B, ANO5, FOXP4,
ITGB7, OBSL1, ITGA2, PLCB2, SPINK1, SINHCAF, CKAP2L, PTGES, CDH3, CLSTN1, CYTIP, CLIC1, CSF1, SEPTIN4, MOB3A, ADAMTS10, MBP, EID1, PTGFRN, CRISPLD2, NEDD9, SH3BP1, DPT, CREB3L1, EDN1,
COL5A1, DYNLL1, FBLN2, SSC5D, C1QTNF5, LTBP3, MXRA8, TOX3, GASK1B, ABCB1, SLC4A3, MFAP4, PLAUR, TES, ZNF532, SCUBE1, POU6F1, RBM24, IGFBP7, PAMR1, MMP23B, SPARC, DAGLA, ELOVL7, FGFR1,
LGI2, FLNA, BGN, TRERF1, BOK, C1QTNF6, NAV3, DZIP1L, CADM1, FKBP10, VGLL3, TBX20, PTH1R, APBB1, GALNS, SLC7A4, KCNN4, SAXO6, PTPN13, LGALS2, DTX1, NEURL3, ART4, VSTM4, CHRNB1,
SLC35F1, HSH2D, PDCD1, FSTL4, CCDC80, COLEC11, SLC7A1, ZC2HC1A, COL6A3, CIB3, COL6A2, ITGB6, FCHSD1, PFKP, MFGE8, CACNA2D1, NPDC1, CFAP69, LPCAT2, ICAM1, WNK2, OLFML3, MARCKS, TRPV2, AP1M2,
MRC2, SORBS2, FBLN7, RRAGD, VEPH1, LAT2, SHC2, COTL1, PHLDB1, PARP8, FERMT1, NCKAP5L, MYH10, SCN7A, SNX24, ADAM8, PDGFD, FXYD3, UBD, CKB, CD34, FGD2, ZNF462, GPR153, CTNND2,
TUBA1A, GLIS3, AHNAK, ESYT1, SPHK1, KDELR3, MYADM, GGT5, CYTH4, NLGN2, LEPROTL1, CD24, GUCY1A1, FMOD, FES, FKBP6, CARD10, PKM, MAPK13, BCLAF3, PAWR, CREB5, CUEDC1, RAP1GAP2, KIF22,
TIMP2, WNT10A, ADAMTS9, MS4A7, CEP295NL, MAP4K4, CRTAP, PDGFB, IFT57, SEMA3C, SCG3, GPC2, COL16A1, PPARG, DDAH2, AFAP1, CSTB, MARK1, SRC, ITGA8, WNT7A, EVI2B, GPX7, SULT4A1, TENT5B,
IGSF10, RBP1, MMP7, DPYSL3, MADCAM1, ITGB8, CXCL14, HCLS1, SLC25A4, RGS2, FBLN5, ITGB4, RGS19, CD63, CAPG, SESTD1, MAP3K14, VSIG8, TLCD5, ENAH, GIPC2, ISYNA1, CFAP276, PKIA, TCF21,
DDIT4L, SUSD2, CAVIN1, EPCAM, ARMCX2, SPINT1, BICC1, RBMS3, RCN3, ANXA1, EPDR1, EGFLAM, ARHGEF2, TOX2, ITGB5, STK32C, GDF6, AJAP1, FRZB, CCDC194, MAP4K1, NTRK2, PTPN6, LGALS3, NCOA7,
ADGRG1, NUPR1, SGCB, SVEP1, SH3PXD2B, ABCC5, TSPAN13, CDSN, TMEM150C, FAM111A, PTPRO, DBN1, DAPP1, PAK6, PTCHD1, ALDH1A2, ENTPD2, NIPAL2, CNN2, SLC52A3, P3H4, VSIG10, SYNGR1, ABR, NOD2,
UGT8, ITGAX, ITPR3, PLOD2, ANKRD6, SPIRE2, CDKN2C, MYO18B, NFKB2, LTBP1, PPP1R14B, ARVCF, FNDC5, GMIP, ABLIM1, AJUBA, THBS2, SYK, KCNE3, COL3A1, SYT12, CCR7, SH3BP4, ATP10A, UNC5B,
EMILIN1, EPSTI1, DMPK, MCF2L, SPSB1, CCL20, TMEM43, LOXL1, MYCBPAP

Decreased expression (279):
ATP6V1D, XYLB, GID8, ABAT, QTRT2, RBPMS2, CHUK, CDK16, HAO1, PEX5, KYAT1, IDO2, PEDS1, GATC, PCMTD1, TRAK1, LARP1B, CLEC4G, ZDHHC6, CHPT1, RCL1, GSTZ1, ZDHHC9, ZCCHC24, SLC31A1,
EI24, DNAJC21, TIMM9, STX17, ACAD11, SELENOP, SOD2, PGM1, SDR9C7, ACADSB, TUSC2, COG4, OSBPL1A, LAMP2, SFXN5, GCDH, WBP1L, CHCHD3, PEX7, ACO2, UGT3A1, MUL1, STK16, PRLR, ADK,
GOT2, PPTC7, EHMT1, LIN52, CYP46A1, TXNDC15, GPAT4, AK4, MARCO, CA3, SLC25A22, L2HGDH, TMX4, GPBP1L1, PPP1R15B, RBFA, LYST, CEPT1, PIM3, HELB, LZTS3, CEP85L, USF2, WDTC1, SPOUT1,
ENPEP, TMED5, RBL2, DGAT2, HOMER2, SYCE2, APOM, CDK18, UBP1, YAF2, GNE, FBXO31, AK3, GSK3A, DFFA, SLC12A7, G0S2, MAP1LC3B, NBR1, CHP1, FASTKD1, BRAP, GRSF1, PPP1R15A, NTRK1,
METTL8, GM2A, ATG3, EGLN2, CLYBL, TOM1, MAN1A1, WIPI2, UQCRFS1, IDH3A, PCSK7, FBP1, KCMF1, ISCA1, MTFP1, ZCWPW1, ACSM3, DHDH, TMEM183A, TXNDC5, SMOC1, ETFRF1, EIF4EBP2, CERKL, SUCLA2,
VDAC1, TIAM2, NAA16, HBS1L, ECE1, SLC25A5, SLC38A2, BOD1, TSPAN12, CDIP1, PM20D1, OCIAD2, GHRL, TMEM254, BAG4, RBM47, LACTB, STARD7, NAA60, DPYD, TCN2, ATP2B2, SCLY, UROC1, DGCR2,
UCHL5, BMP10, PPIF, VWCE, TAF13, EBPL, CIPC, CA5A, POLG, MBL2, STK35, GNPDA1, DDHD2, UQCRC2, CABLES2, CEBPA, SUCLG1, SLC25A20, SDHD, GALM, HSPB6, SLC25A23, LDAH, NLRP12, SIAH2,
C1RL, GRPEL1, TTPA, MAIP1, DCAF10, SLC10A1, ATP5F1A, IL1RAP, SIRT3, UBE2J2, DNAJC28, N4BP2, HACL1, ARIH2, SMARCC2, HSD11B1, PTDSS1, GTF2H1, TOB2, AWAT2, CHRNB2, PLEKHB1, SLC25A46, SFXN1, HOPX,
ST3GAL3, SYCP2L, EBAG9, DYM, CDADC1, NIPSNAP1, LYPLA1, POLDIP2, RNF103, CRLS1, ARMH2, PANK1, NUCB1, COQ5, MAOB, CDC37L1, P2RY4, REEP6, DNAJA3, NXT2, KANSL3, ZNF385B, DDI2, MMD, SUPV3L1,
TMCO1, YPEL5, SPATA2L, PDE8A, KMO, TOM1L1, UBE2G1, BFAR, SHPK, CCDC47, UBE2Q2, ATG9A, ALDH8A1, TMEM129, HIBCH, ABCF3, NDUFAF4, C3orf38, PCK1, EPN1, FOXP2, RHOT1, MAVS, NECAP1, PDCD6,
GLO1, LRP3, DNAJC11, PRR16, PYURF, R3HDM2, F9, ASPG, SEPHS2, DESI1, SMIM12, NANP, TFAM, ERICH3, DNAJB6, BSCL2, PTTG1IP, HYKK, RAB5IF, TRHDE, PDE3B, SCRN3, ALDH6A1, OXLD1, GRM8,
ALX1, HMGCL, TINAGL1, IWS1

Study: GSE162276
Link: https://rummageo.com/term-search?q=GSE162276
